# CPC007 A375 24H-4-fluoro-n-pyridin-3-yl-benzamide-10.0

Organism: Homo sapiens
Source: Enrichr library LINCS L1000 Chem Pert
Set type: genes differentially expressed after treatment with a drug or compound
Resource: https://clue.io/

Up-regulated or higher (39):
- ATP6V0A1 (ATPase H+ transporting V0 subunit a1)
- CD24 (CD24 molecule)
- HES1 (hes family bHLH transcription factor 1)
- CDC42 (cell division cycle 42)
- PGRMC1 (progesterone receptor membrane component 1)
- FTSJ1 (FtsJ RNA 2'-O-methyltransferase 1)
- DMD (dystrophin)
- RAD50 (RAD50 double strand break repair protein)
- L1CAM (L1 cell adhesion molecule)
- SLC27A3 (solute carrier family 27 member 3)
- ANXA2P1 (annexin A2 pseudogene 1)
- GRM5 (glutamate metabotropic receptor 5)
- HTR3A (5-hydroxytryptamine receptor 3A)
- NR3C1 (nuclear receptor subfamily 3 group C member 1)
- ERG (ETS transcription factor ERG)
- ABI2 (abl interactor 2)
- ARG2 (arginase 2)
- SEC61A2 (SEC61 translocon subunit alpha 2)
- BCL6 (BCL6 transcription repressor)
- CFLAR (CASP8 and FADD like apoptosis regulator)
- APMAP (adipocyte plasma membrane associated protein)
- RECK (reversion inducing cysteine rich protein with kazal motifs)
- CMAS (cytidine monophosphate N-acetylneuraminic acid synthetase)
- BTF3P11 (basic transcription factor 3 pseudogene 11)
- NUS1P3 (NUS1 pseudogene 3)
- AJAP1 (adherens junctions associated protein 1)
- ATP6V1C1 (ATPase H+ transporting V1 subunit C1)
- AFF1 (ALF transcription elongation factor 1)
- CASP1 (caspase 1)
- ANXA2P2 (annexin A2 pseudogene 2)
- COX7A2 (cytochrome c oxidase subunit 7A2)
- CDC14B (cell division cycle 14B)
- ASF1A (anti-silencing function 1A histone chaperone)
- ADCK2 (aarF domain containing kinase 2)
- SNTB2 (syntrophin beta 2)
- XK (X-linked Kx blood group antigen, Kell and VPS13A binding protein)
- C6orf62 (chromosome 6 open reading frame 62)
- TBC1D16 (TBC1 domain family member 16)
- NR0B1 (nuclear receptor subfamily 0 group B member 1)

Down-regulated or lower (28):
- ACSBG1 (acyl-CoA synthetase bubblegum family member 1)
- ALDOB (aldolase, fructose-bisphosphate B)
- B4GALT4 (beta-1,4-galactosyltransferase 4)
- BMP7 (bone morphogenetic protein 7)
- BTN2A2 (butyrophilin subfamily 2 member A2)
- CAD (carbamoyl-phosphate synthetase 2, aspartate transcarbamylase, and dihydroorotase)
- CEP72 (centrosomal protein 72)
- COX7C (cytochrome c oxidase subunit 7C)
- CPA2 (carboxypeptidase A2)
- DBH (dopamine beta-hydroxylase)
- DDX18 (DEAD-box helicase 18)
- DDX4 (DEAD-box helicase 4)
- DTNA (dystrobrevin alpha)
- DYNLL1 (dynein light chain LC8-type 1)
- EPS8 (EGFR pathway substrate 8, signaling adaptor)
- GCAT (glycine C-acetyltransferase)
- IL16 (interleukin 16)
- IL22RA1 (interleukin 22 receptor subunit alpha 1)
- LINC01565 (long independently transcribed non-coding RNA 1565)
- NFIB (nuclear factor I B)
- NPBWR2 (neuropeptides B and W receptor 2)
- NRXN2 (neurexin 2)
- NTRK2 (neurotrophic receptor tyrosine kinase 2)
- PEBP1 (phosphatidylethanolamine binding protein 1)
- PKLR (pyruvate kinase L/R)
- PMP22 (peripheral myelin protein 22)
- RASA1 (RAS p21 protein activator 1)
- SPDL1 (spindle apparatus coiled-coil protein 1)
